# Gefitinib_A-427

Organism: Homo sapiens
Source: Harmonizome dataset Tahoe Therapeutics Tahoe 100M Perturbation Atlas
Set type: drug perturbation
Association: gene-drug perturbation associations by differential expression of gene following drug perturbation
Measurement: gene expression by RNA-seq

Gefitinib perturbation in A-427 cell line (Tahoe Therapeutics)

Increased expression (100):
- AREG (amphiregulin)
- EGR1 (early growth response 1)
- RAB7A (RAB7A, member RAS oncogene family)
- HSP90AA1 (heat shock protein 90 alpha family class A member 1)
- SEMA3C (semaphorin 3C)
- LOC102724023 (glutamine amidotransferase class 1 domain containing 3B)
- ANXA1 (annexin A1)
- DDIT3 (DNA damage inducible transcript 3)
- RPS6 (ribosomal protein S6)
- INTS6 (integrator complex subunit 6)
- HMGA2 (high mobility group AT-hook 2)
- SLC38A2 (solute carrier family 38 member 2)
- CENPF (centromere protein F)
- RPL35A (ribosomal protein L35a)
- TRA2B (transformer 2 beta homolog)
- BPTF (bromodomain PHD finger transcription factor)
- TAS2R14 (taste 2 receptor member 14)
- RSRC2 (arginine and serine rich coiled-coil 2)
- ATP5F1B (ATP synthase F1 subunit beta)
- GOLGB1 (golgin B1)
- OLR1 (oxidized low density lipoprotein receptor 1)
- NDUFV2 (NADH:ubiquinone oxidoreductase core subunit V2)
- HLA-A (major histocompatibility complex, class I, A)
- SCFD1 (sec1 family domain containing 1)
- PSEN1 (presenilin 1)
- TNPO3 (transportin 3)
- FTH1 (ferritin heavy chain 1)
- GCG (glucagon)
- BRD2 (bromodomain containing 2)
- HUWE1 (HECT, UBA and WWE domain containing E3 ubiquitin protein ligase 1)
- KDM2A (lysine demethylase 2A)
- GATAD2B (GATA zinc finger domain containing 2B)
- FTL (ferritin light chain)
- DUSP16 (dual specificity phosphatase 16)
- IGF2 (insulin like growth factor 2)
- WNK1 (WNK lysine deficient protein kinase 1)
- MKI67 (marker of proliferation Ki-67)
- RPL21 (ribosomal protein L21)
- C1S (complement C1s)
- NR2F1 (nuclear receptor subfamily 2 group F member 1)
- PHACTR4 (phosphatase and actin regulator 4)
- MAP1LC3B (microtubule associated protein 1 light chain 3 beta)
- TUT4 (terminal uridylyl transferase 4)
- SETD5 (SET domain containing 5)
- CUBN (cubilin)
- RPLP0 (ribosomal protein lateral stalk subunit P0)
- FUBP1 (far upstream element binding protein 1)
- MEMO1 (mediator of cell motility 1)
- SLC7A11 (solute carrier family 7 member 11)
- YARS1 (tyrosyl-tRNA synthetase 1)
- TTC17 (tetratricopeptide repeat domain 17)
- NACA (nascent polypeptide associated complex subunit alpha)
- RABGEF1 (RAB guanine nucleotide exchange factor 1)
- ATP13A3 (ATPase 13A3)
- EIF1 (eukaryotic translation initiation factor 1)
- REV3L (REV3 like, DNA directed polymerase zeta catalytic subunit)
- RCC1 (regulator of chromosome condensation 1)
- PRH1 (proline rich protein HaeIII subfamily 1)
- MYOM1 (myomesin 1)
- ARL5B (ARF like GTPase 5B)
- NPC1 (NPC intracellular cholesterol transporter 1)
- TIPARP (TCDD inducible poly(ADP-ribose) polymerase)
- MTHFD2L (methylenetetrahydrofolate dehydrogenase (NADP+ dependent) 2 like)
- SLC2A3 (solute carrier family 2 member 3)
- RPS26 (ribosomal protein S26)
- SBNO1 (strawberry notch homolog 1)
- BUB1 (BUB1 mitotic checkpoint serine/threonine kinase)
- PMEPA1 (prostate transmembrane protein, androgen induced 1)
- CCN2 (cellular communication network factor 2)
- PRRC2A (proline rich coiled-coil 2A)
- WIPF2 (WAS/WASL interacting protein family member 2)
- SRSF3 (serine and arginine rich splicing factor 3)
- EEF1A1 (eukaryotic translation elongation factor 1 alpha 1)
- NUMA1 (nuclear mitotic apparatus protein 1)
- SLMAP (sarcolemma associated protein)
- DLGAP5 (DLG associated protein 5)
- NUP98 (nucleoporin 98 and 96 precursor)
- GLIPR1 (GLI pathogenesis related 1)
- TTC27 (tetratricopeptide repeat domain 27)
- SERTAD2 (SERTA domain containing 2)
- HSPH1 (heat shock protein family H (Hsp110) member 1)
- PIK3R3 (phosphoinositide-3-kinase regulatory subunit 3)
- IDI1 (isopentenyl-diphosphate delta isomerase 1)
- BCL6 (BCL6 transcription repressor)
- KIAA1328 (KIAA1328)
- GTPBP4 (GTP binding protein 4)
- DNAJC8 (DnaJ heat shock protein family (Hsp40) member C8)
- PARN (poly(A)-specific ribonuclease)
- LARP4B (La ribonucleoprotein 4B)
- UBXN4 (UBX domain protein 4)
- IARS1 (isoleucyl-tRNA synthetase 1)
- RLIM (ring finger protein, LIM domain interacting)
- PCID2 (PCI domain containing 2)
- ASH1L (ASH1 like histone lysine methyltransferase)
- AKAP9 (A-kinase anchoring protein 9)
- SERPINE1 (serpin family E member 1)
- NCOR2 (nuclear receptor corepressor 2)
- MSR1 (macrophage scavenger receptor 1)
- CEP70 (centrosomal protein 70)
- ITPRID2 (ITPR interacting domain containing 2)

Decreased expression (100):
- VIM (vimentin)
- TMSB10 (thymosin beta 10)
- HSP90AB1 (heat shock protein 90 alpha family class B member 1)
- UBC (ubiquitin C)
- AHNAK (AHNAK nucleoprotein)
- RPS27A (ribosomal protein S27a)
- PDE4D (phosphodiesterase 4D)
- MMP12 (matrix metallopeptidase 12)
- SEMA3A (semaphorin 3A)
- MED13L (mediator complex subunit 13L)
- PCDH7 (protocadherin 7)
- PCBP2 (poly(rC) binding protein 2)
- NPM1 (nucleophosmin 1)
- HSP90B1 (heat shock protein 90 beta family member 1)
- NAP1L1 (nucleosome assembly protein 1 like 1)
- CELF2 (CUGBP Elav-like family member 2)
- EEF2 (eukaryotic translation elongation factor 2)
- STARD4 (StAR related lipid transfer domain containing 4)
- RPL23 (ribosomal protein L23)
- PTMA (prothymosin alpha)
- LOC112694756 (uncharaterized LOC112694756)
- NLGN1 (neuroligin 1)
- HSPA5 (heat shock protein family A (Hsp70) member 5)
- DST (dystonin)
- DCBLD2 (discoidin, CUB and LCCL domain containing 2)
- XPO1 (exportin 1)
- CTNNA1 (catenin alpha 1)
- KDM3A (lysine demethylase 3A)
- ZNF292 (zinc finger protein 292)
- CANX (calnexin)
- MYL6 (myosin light chain 6)
- CRIM1 (cysteine rich transmembrane BMP regulator 1)
- IPO7 (importin 7)
- ENO1 (enolase 1)
- ALDH1A1 (aldehyde dehydrogenase 1 family member A1)
- BIRC3 (baculoviral IAP repeat containing 3)
- RAD21 (RAD21 cohesin complex component)
- NEK7 (NIMA related kinase 7)
- CALR (calreticulin)
- SMURF2 (SMAD specific E3 ubiquitin protein ligase 2)
- SPDYA (speedy/RINGO cell cycle regulator family member A)
- EGLN1 (egl-9 family hypoxia inducible factor 1)
- ITGB1 (integrin subunit beta 1)
- ZBTB20 (zinc finger and BTB domain containing 20)
- PABPC1 (poly(A) binding protein cytoplasmic 1)
- LRRTM4 (leucine rich repeat transmembrane neuronal 4)
- STAG2 (STAG2 cohesin complex component)
- TPM3 (tropomyosin 3)
- YBX3 (Y-box binding protein 3)
- MDM2 (MDM2 proto-oncogene)
- EIF4A1 (eukaryotic translation initiation factor 4A1)
- GAPDH (glyceraldehyde-3-phosphate dehydrogenase)
- RPLP1 (ribosomal protein lateral stalk subunit P1)
- HNRNPU (heterogeneous nuclear ribonucleoprotein U)
- HNRNPA2B1 (heterogeneous nuclear ribonucleoprotein A2/B1)
- SPTBN1 (spectrin beta, non-erythrocytic 1)
- ACTR2 (actin related protein 2)
- TRIO (trio Rho guanine nucleotide exchange factor)
- DPYD (dihydropyrimidine dehydrogenase)
- PRKDC (protein kinase, DNA-activated, catalytic subunit)
- ERBB4 (erb-b2 receptor tyrosine kinase 4)
- HNRNPH1 (heterogeneous nuclear ribonucleoprotein H1)
- FXR1 (FMR1 autosomal homolog 1)
- RIMS2 (regulating synaptic membrane exocytosis 2)
- YAP1 (Yes1 associated transcriptional regulator)
- SERPINB2 (serpin family B member 2)
- ELF2 (E74 like ETS transcription factor 2)
- ADGRG6 (adhesion G protein-coupled receptor G6)
- WSB1 (WD repeat and SOCS box containing 1)
- CLDN1 (claudin 1)
- DYNC1H1 (dynein cytoplasmic 1 heavy chain 1)
- PDIA6 (protein disulfide isomerase family A member 6)
- HDLBP (high density lipoprotein binding protein)
- YBX1 (Y-box binding protein 1)
- AKT3 (AKT serine/threonine kinase 3)
- AP3B1 (adaptor related protein complex 3 subunit beta 1)
- MPG (N-methylpurine DNA glycosylase)
- DNAJC5 (DnaJ heat shock protein family (Hsp40) member C5)
- ARL6IP1 (ARL6 interacting reticulophagy regulator 1)
- RPLP2 (ribosomal protein lateral stalk subunit P2)
- TPI1 (triosephosphate isomerase 1)
- HMGB2 (high mobility group box 2)
- H1-0 (H1.0 linker histone)
- ROCK1 (Rho associated coiled-coil containing protein kinase 1)
- DTNA (dystrobrevin alpha)
- VCL (vinculin)
- ARPC5 (actin related protein 2/3 complex subunit 5)
- SEC62 (SEC62 preprotein translocation factor)
- ROCK2 (Rho associated coiled-coil containing protein kinase 2)
- CCT5 (chaperonin containing TCP1 subunit 5)
- TMEM123 (transmembrane protein 123)
- SMARCC1 (SWI/SNF related BAF chromatin remodeling complex subunit C1)
- EIF4A2 (eukaryotic translation initiation factor 4A2)
- RASAL2 (RAS protein activator like 2)
- APP (amyloid beta precursor protein)
- DLC1 (DLC1 Rho GTPase activating protein)
- DOCK1 (dedicator of cytokinesis 1)
- RPL19 (ribosomal protein L19)
- OGA (O-GlcNAcase)
- MYCBP2 (MYC binding protein 2)
